Organism: Homo sapiens
Source: Harmonizome dataset CMAP Signatures of Differentially Expressed Genes for Small Molecules
Set type: small molecule perturbation
Association: gene-small molecule associations by differential expression of gene following small molecule perturbation
Measurement: gene expression by microarray

Increased expression (100):
- ACADS (acyl-CoA dehydrogenase short chain)
- ADAM22 (ADAM metallopeptidase domain 22)
- ADGRG2 (adhesion G protein-coupled receptor G2)
- AGPAT2 (1-acylglycerol-3-phosphate O-acyltransferase 2)
- ALCAM (activated leukocyte cell adhesion molecule)
- ALOX15 (arachidonate 15-lipoxygenase)
- BCO1 (beta-carotene oxygenase 1)
- BLTP1 (bridge-like lipid transfer protein family member 1)
- BMP1 (bone morphogenetic protein 1)
- CCDC121 (coiled-coil domain containing 121)
- CCDC186 (coiled-coil domain containing 186)
- CCDC68 (coiled-coil domain containing 68)
- CDC14A (cell division cycle 14A)
- CDC25C (cell division cycle 25C)
- CDC42BPA (CDC42 binding protein kinase alpha)
- CDC42EP2 (CDC42 effector protein 2)
- CDH6 (cadherin 6)
- CDKN1C (cyclin dependent kinase inhibitor 1C)
- CELF2 (CUGBP Elav-like family member 2)
- CLEC3B (C-type lectin domain family 3 member B)
- CREM (cAMP responsive element modulator)
- CRLF2 (cytokine receptor like factor 2)
- DFFB (DNA fragmentation factor subunit beta)
- DNMT3A (DNA methyltransferase 3 alpha)
- DOCK6 (dedicator of cytokinesis 6)
- DXO (decapping exoribonuclease)
- EDN1 (endothelin 1)
- FADS2 (fatty acid desaturase 2)
- FAS (Fas cell surface death receptor)
- FBXW10B (F-box and WD repeat domain containing 10B)
- FCMR (Fc mu receptor)
- FHL1 (four and a half LIM domains 1)
- GLYR1 (glyoxylate reductase 1 homolog)
- GNA15 (G protein subunit alpha 15)
- GNAQ (G protein subunit alpha q)
- GPER1 (G protein-coupled estrogen receptor 1)
- IFI27 (interferon alpha inducible protein 27)
- IFI6 (interferon alpha inducible protein 6)
- IFIT1 (interferon induced protein with tetratricopeptide repeats 1)
- IFITM1 (interferon induced transmembrane protein 1)
- IL11 (interleukin 11)
- ISG15 (ISG15 ubiquitin like modifier)
- ITPK1 (inositol-tetrakisphosphate 1-kinase)
- KDM4B (lysine demethylase 4B)
- LAMP1 (lysosome associated membrane protein 1)
- LIG3 (DNA ligase 3)
- LIMK2 (LIM domain kinase 2)
- LIN7A (lin-7 cell polarity scaffold A)
- LPIN1 (lipin 1)
- MFNG (MFNG O-fucosylpeptide 3-beta-N-acetylglucosaminyltransferase)
- MLLT10 (MLLT10 histone lysine methyltransferase DOT1L cofactor)
- MVB12B (multivesicular body subunit 12B)
- NAALAD2 (N-acetylated alpha-linked acidic dipeptidase 2)
- NR2E3 (nuclear receptor subfamily 2 group E member 3)
- NRL (neural retina leucine zipper)
- NUDT18 (nudix hydrolase 18)
- OAS1 (2'-5'-oligoadenylate synthetase 1)
- ODAD2 (outer dynein arm docking complex subunit 2)
- OGA (O-GlcNAcase)
- P2RY1 (purinergic receptor P2Y1)
- PAOX (polyamine oxidase)
- PARVA (parvin alpha)
- PCDHA6 (protocadherin alpha 6)
- PFKFB2 (6-phosphofructo-2-kinase/fructose-2,6-biphosphatase 2)
- PHLDB1 (pleckstrin homology like domain family B member 1)
- PRAMEF12 (PRAME family member 12)
- PRDM2 (PR/SET domain 2)
- RASGRP2 (RAS guanyl releasing protein 2)
- RMND5A (required for meiotic nuclear division 5 homolog A)
- RNF6 (ring finger protein 6)
- SAP30 (Sin3A associated protein 30)
- SCAND2P (SCAN domain containing 2 pseudogene)
- SCGB2A2 (secretoglobin family 2A member 2)
- SHFL (shiftless antiviral inhibitor of ribosomal frameshifting)
- SLC23A2 (solute carrier family 23 member 2)
- SLC35D1 (solute carrier family 35 member D1)
- SMARCD3 (SWI/SNF related BAF chromatin remodeling complex subunit D3)
- SPRED2 (sprouty related EVH1 domain containing 2)
- SRSF7 (serine and arginine rich splicing factor 7)
- ST8SIA3 (ST8 alpha-N-acetyl-neuraminide alpha-2,8-sialyltransferase 3)
- STAG3L4 (STAG3 cohesin complex component like 4 (pseudogene))
- STRN3 (striatin 3)
- TAPBP (TAP binding protein)
- TBC1D2B (TBC1 domain family member 2B)
- TESK1 (testis associated actin remodelling kinase 1)
- THBS1 (thrombospondin 1)
- TRD (T cell receptor delta locus)
- TRIM2 (tripartite motif containing 2)
- TXNL4A (thioredoxin like 4A)
- UBTD1 (ubiquitin domain containing 1)
- UTP18 (UTP18 small subunit processome component)
- WNT5A (Wnt family member 5A)
- XAF1 (XIAP associated factor 1)
- YIF1B (Yip1 interacting factor homolog B, membrane trafficking protein)
- YIPF4 (Yip1 domain family member 4)
- YY2 (YY2 transcription factor)
- ZFYVE9 (zinc finger FYVE-type containing 9)
- ZNF286A (zinc finger protein 286A)
- ZNF304 (zinc finger protein 304)
- ZNF76 (zinc finger protein 76)

Decreased expression (95):
ATP8B2, CAMK1, CCDC69, CENPO, CENPQ, CGA, CHRM3, CLSPN, CNKSR1, CORT, CYP4F11, DNAJC28, DNM1, DVL1, ELOA2, ELSPBP1, ERMAP, EYA3, FEM1C, FILIP1L, FLJ21369, FLT4, FURIN, FUZ, GADD45G,
GFPT2, GLRA1, GNG4, GRB7, H2BC15, H3C2, HCFC2, HLA-J, HOXC8, HPN, IFT140, IL12RB1, INF2, IPO8, ITGA3, KIAA0319L, KIF13A, KREMEN2, KRT31, LRRC37A2, MBL1P, MC1R, MYLK, NAA80, NAG18,
NEUROD1, NOL10, NPFFR1, NPTX1, OCEL1, OR7E156P, PAIP2B, PHC1, PHLPP1, PIGN, PKD1L1-AS1, PLAT, PMCH, PMEL, PRKACG, PRSS53, PTPRCAP, RGS20, RIN1, RNF208, RNF25, RNPEPL1, RUSC2, S100A9, SAA3P,
SLC4A8, SND1-IT1, SPTLC3, STEAP4, STIM1, TAB1, TLN1, TMEM212, TMEM53, TNKS2, TRAPPC13, TSC1, TTLL1, TUBB2B, UNC93B1, VEGFC, VGF, ZNF205, ZNF254, ZNF747

Gene set: kawain-4693
